PCGF1
Homo sapiens, Harmonizome dataset CM4AI KOLF21J CRISPRi Gene Perturbation Atlas

polycomb group ring finger 1. PCGF1 is a mammalian homolog of the Drosophila polycomb group genes, which act as transcriptional repressors to regulate anterior-posterior patterning in early embryonic development (Nunes et al., 2001 [PubMed 11287196]). See also PCGF2 (MIM 600346).[supplied by OMIM, Aug 2008] (NCBI Entrez Gene Database, 84759)

Set type: gene perturbation
Association: gene-gene perturbation associations by differential expression of gene A following perturbation of gene B
Measurement: gene expression by RNA-seq

Increased expression (307):
CRHBP, PTH, PTGER2, MINDY4B, IHO1, EBI3, EBF3, ENTHD1, COMP, MEIOSIN, NEUROD1, SFTPD, CLIP4, CARD18, RD3, FOSB, APOBEC1, SLC25A45, SRL, MT1M, SMCO3, ABCA6, TMPRSS11F, G6PC2, DSPP,
ARL5C, ATP13A5, GUCA1C, DHRS9, FFAR2, ISM2, OR2A25, FAM161B, CD300E, ZC3H11B, C5orf52, GCM2, IL6, LRRC38, TEX35, ANXA13, MMEL1, OR51B5, CXorf65, KCNK16, KCNK15, GPRC5D, OR4M2, NLRP9, LOXL4,
NXPE2, MYH13, CD6, ACY3, MUC5B, MBD3L3, PAX9, CEP295NL, LILRB3, OR52A5, MYCT1, TNNI1, FFAR4, PDIA2, GRXCR2, TBX15, PCDHB1, MICALL2, RAX, OR10A4, LRRC14B, APLN, TRIM74, C11orf87, ATOH8,
MAP3K7CL, MYO1G, GALR2, LRRD1, SOX1, AIPL1, CSNK2A3, FGD2, PLK5, SPAM1, IGFL2, BSX, XAF1, LCN12, NIPSNAP3B, SLC28A2, TREM2, CASP4, CYSLTR1, AGXT2, H2BW1, ALOXE3, PRR23A, DSC1, DNTT,
ISL1, NFILZ, IMPG2, APBB1IP, CFAP97D1, RNASE13, TBC1D10C, CALHM1, AVPR1B, ZNF735, TBXT, DUSP29, PCDHGA4, HELT, ZNF843, SERPINB7, TEX53, DRC1, ZPBP, ZNF831, EIF4E1B, PHOX2A, BCL2A1, TBC1D3I, CIMIP3,
SMIM43, B4GALNT1, EZHIP, CTSW, PRTN3, IDI2, SH2D1B, CCNI2, TRIM7, ITGAX, CERKL, OR56A4, OR56A3, C15orf62, CNTF, ZMYND12, UGT2A1, SAMD11, SLC40A1, IL16, OR10AG1, GDF7, CCL27, FAM228A, BDKRB1,
NKX6-1, SLC7A4, NUTM2D, CYLC1, OR1C1, MAMDC4, MYOC, SAA4, SYNE3, EFCAB3, IL12B, A3GALT2, SPOCD1, TSSK6, DPP10, DESI2, NEFL, TMSB10, CDK14, THRB, NRG3, PRPF40B, GNA14, TENM4, LINGO2,
VENTX, LDLRAD4, SHOX2, CD8B, OAF, COL23A1, GINS1, NFIA, CUX2, ANKDD1A, PTGER3, AKR1C2, ATG5, RPS6KA3, DGKB, METRNL, GRID2, BRINP3, DCLK1, ST6GAL2, ADAM23, LRFN5, TMSB4X, AP3B1, BLVRA,
KCTD4, FBN2, ARHGEF4, RBP1, S100A10, ANKRD49, TRUB1, ZFHX4, HLA-B, CNTNAP4, TLK1, NPAS3, SATB2, AK7, BTN3A3, LURAP1L, SGCE, STAP1, DES, SPHK1, TRPC4, PRPH2, HSD17B3, SMAD1, SIAH2,
GOLM1, EFHD1, FAAP100, PCDHGA2, BRD4, DPPA4, PRKCD, SHISA9, DDHD2, MTMR8, PPP2R2B, SLC39A10, FOXL2, KCNK12, BTD, CACNA2D1, GINS4, ADCY7, COL25A1, RNF144A, XRCC5, IRF2BPL, RAB11FIP4, RIPOR1, CNOT2,
GRM5, ZIC1, IQCH, GRM7, MIS18BP1, CDH9, SERINC5, CRABP1, ARHGEF26, SLC24A2, BMPR1A, RORB, OR3A2, GASK1A, NOS1, CCDC61, MECOM, TBC1D1, RPS19, SYNM, SLC5A11, IL15, ROBO1, ST6GAL1, REST,
RNF38, MAP3K3, PCDH11X, PVALEF, MAPK8IP2, STRADB, PSD3, RSPO2, CDH11, CD48, APLP2, NEXMIF, TLNRD1, RALYL, IFIT3, MYO6, TUBB3, MCPH1, TMOD1, ERBB4, DPP4, NCOA1, EDIL3, SLC2A3, PEAK1,
ANGEL2, PDE3B, TERF2IP, SEMA3D, CERCAM, CANX, DPYSL3

Decreased expression (174):
AADACL3 CYP4Z1 INSYN1 CNR2 PROKR2 GPR171 CARD9 NDUFC2 PCDH9 GPATCH8 LRRTM2 S100A2 CHIT1 PI15 SYTL4 PRAP1 SUN3 CHAD VIT RHOXF2 PRB2 HLX SCGB1A1 CRYBA1 SH2D6
LOC122526780 ESPNL GPRC6A PCDHA7 PLPP4 GPR150 DUSP13B CHRNB2 GALNTL5 ATOH7 SLC38A3 STRIT1 GPX2 OTOP2 FTL PSMB1 AP5S1 ZNF410 AVIL NAE1 METTL26 TMED4 RASSF5 CFAP161 GLYATL1
BLZF1 CTBS GNPDA1 TCF7L1 DYNLT1 ITGA2B DUSP2 SUMO1 ZNF462 MMP26 ANKRD45 PPP1R8 ITGA11 RXFP1 C6orf163 CDK2AP1 LYAR PLLP TAF1D TRPM7 OVOL2 MINPP1 TAGLN2 SCN9A PDCD5
SEPTIN7 ZDHHC12 PALS1 HSPE1 RNF2 SLC39A13 CFAP70 TGM2 CYP2A13 NUBPL PNPLA5 ALKBH2 TSPAN10 ACACB OMA1 SYTL5 ZNF331 ADAM32 CBR1 C17orf78 LCN15 ZNF804A ABI3 SNAP23 CEP19
ORC1 TIMM10B MFSD11 HSCB RHOBTB2 PLEKHA4 CALB2 SULT1A1 NAF1 LSM4 PDPN SMAD2 TIMM29 MRPL36 DUSP6 BEX3 SNU13 HDX CDC5L KDF1 CACUL1 ZRANB3 VPS52 H3C7 PRR7
FUCA1 WFDC10B LRRC23 PRPF31 HIPK4 INHBA SNRPD3 CCT3 SHANK2 KAT2B SIRT5 EXOSC10 PHOSPHO2 ACTN4 RPTOR NCKAP5 ERP29 ECE1 POU3F1 INF2 CD164 DHX36 ZNF217 PRDX5 MTERF4
ZMIZ2 NDUFB5 POLR1D SF3B3 CCDC25 CSRP1 ELP2 HNRNPA0 TRAFD1 SMIM11 MAFK RALY UCHL1 RNF44 OLFM2 PRPF18 ORC3 SEPHS1 RBBP6 BBLN FTH1 MYL9 LAMA3 THEM4
